CPC006 EFO27 6H-vorinostat-10.0
Homo sapiens, Enrichr library LINCS L1000 Chem Pert

Set type: genes differentially expressed after treatment with a drug or compound
Resource: https://clue.io/

Up-regulated or higher (106):
- AAK1 (AP2 associated kinase 1)
- ABR (ABR activator of RhoGEF and GTPase)
- ACAD8 (acyl-CoA dehydrogenase family member 8)
- ACKR4 (atypical chemokine receptor 4)
- ACOX1 (acyl-CoA oxidase 1)
- AGL (amylo-alpha-1,6-glucosidase and 4-alpha-glucanotransferase)
- AKAP17A (A-kinase anchoring protein 17A)
- AKR1C2 (aldo-keto reductase family 1 member C2)
- ALAS1 (5'-aminolevulinate synthase 1)
- AOX1 (aldehyde oxidase 1)
- APIP (APAF1 interacting protein)
- APOA1 (apolipoprotein A1)
- APOE (apolipoprotein E)
- AQP4 (aquaporin 4)
- ARRB2 (arrestin beta 2)
- ATAD2 (ATPase family AAA domain containing 2)
- ATP6V0A2 (ATPase H+ transporting V0 subunit a2)
- AURKA (aurora kinase A)
- BBIP1 (BBSome interacting protein 1)
- BIN3-IT1 (BIN3 intronic transcript 1)
- BMP10 (bone morphogenetic protein 10)
- BNIP3 (BCL2 interacting protein 3)
- C1orf35 (chromosome 1 open reading frame 35)
- C2CD2L (C2CD2 like)
- CA12 (carbonic anhydrase 12)
- CAPN9 (calpain 9)
- CCDC144A (coiled-coil domain containing 144A)
- CCNA1 (cyclin A1)
- CCNA2 (cyclin A2)
- CCND2 (cyclin D2)
- CFH (complement factor H)
- CHD5 (chromodomain helicase DNA binding protein 5)
- CLDN15 (claudin 15)
- CLEC16A (C-type lectin domain containing 16A)
- COL18A1 (collagen type XVIII alpha 1 chain)
- COPS7B (COP9 signalosome subunit 7B)
- COPS8 (COP9 signalosome subunit 8)
- COPZ2 (coat protein complex I subunit zeta 2)
- CPNE6 (copine 6)
- CTBP2 (C-terminal binding protein 2)
- CTSS (cathepsin S)
- CYP2E1 (cytochrome P450 family 2 subfamily E member 1)
- CYP51A1 (cytochrome P450 family 51 subfamily A member 1)
- DHX38 (DEAH-box helicase 38)
- DKFZP434A062 (uncharacterized LOC26102)
- DKK3 (dickkopf Wnt signaling pathway inhibitor 3)
- DNAH3 (dynein axonemal heavy chain 3)
- DNMT3L (DNA methyltransferase 3 like)
- DNTTIP2 (deoxynucleotidyltransferase terminal interacting protein 2)
- DPT (dermatopontin)
- DTX2 (deltex E3 ubiquitin ligase 2)
- EIF3A (eukaryotic translation initiation factor 3 subunit A)
- EIF4B (eukaryotic translation initiation factor 4B)
- EPHA3 (EPH receptor A3)
- ERG28 (ergosterol biosynthesis 28 homolog)
- FZD9 (frizzled class receptor 9)
- GADD45A (growth arrest and DNA damage inducible alpha)
- GALR2 (galanin receptor 2)
- GHR (growth hormone receptor)
- GINS3 (GINS complex subunit 3)
- GOLGA1 (golgin A1)
- GSTM1 (glutathione S-transferase mu 1)
- GTF2E2 (general transcription factor IIE subunit 2)
- HES1 (hes family bHLH transcription factor 1)
- HUS1 (HUS1 checkpoint clamp component)
- IGFBP1 (insulin like growth factor binding protein 1)
- IL13RA1 (interleukin 13 receptor subunit alpha 1)
- IL22RA1 (interleukin 22 receptor subunit alpha 1)
- ITGA2 (integrin subunit alpha 2)
- KCNQ2 (potassium voltage-gated channel subfamily Q member 2)
- KLHL35 (kelch like family member 35)
- LAMA3 (laminin subunit alpha 3)
- LHFPL6 (LHFPL tetraspan subfamily member 6)
- LIG3 (DNA ligase 3)
- LOX (lysyl oxidase)
- MSX1 (msh homeobox 1)
- NABP2 (nucleic acid binding protein 2)
- NEU2 (neuraminidase 2)
- NFIB (nuclear factor I B)
- NPAS1 (neuronal PAS domain protein 1)
- NR0B1 (nuclear receptor subfamily 0 group B member 1)
- NR0B2 (nuclear receptor subfamily 0 group B member 2)
- NRXN3 (neurexin 3)
- NUDT21 (nudix hydrolase 21)
- PCDH1 (protocadherin 1)
- PLS1 (plastin 1)
- PPFIBP1 (PPFIB scaffold protein 1)
- PPID (peptidylprolyl isomerase D)
- PTPRC (protein tyrosine phosphatase receptor type C)
- RAB2A (RAB2A, member RAS oncogene family)
- RASA1 (RAS p21 protein activator 1)
- RETREG2 (reticulophagy regulator family member 2)
- STX1A (syntaxin 1A)
- SYNRG (synergin gamma)
- TAF1D (TATA-box binding protein associated factor, RNA polymerase I subunit D)
- TAF4 (TATA-box binding protein associated factor 4)
- TAF7L (TATA-box binding protein associated factor 7 like)
- TAF9B (TATA-box binding protein associated factor 9b)
- TBC1D1 (TBC1 domain family member 1)
- TCP10L3 (t-complex 10 like 3 (pseudogene))
- TCP11L1 (t-complex 11 like 1)
- TEDC2 (tubulin epsilon and delta complex 2)
- VCAM1 (vascular cell adhesion molecule 1)
- VWA7 (von Willebrand factor A domain containing 7)
- WASHC3 (WASH complex subunit 3)
- WWC2 (WW and C2 domain containing 2)

Down-regulated or lower (105):
HFE MAPKAPK2 RFX5 CHD8 HLA-DMA CASP6 USP14 COL10A1 EIF1AX GET1 CD28 BCR ALOX5AP GAA GPAA1 AIMP2 ACTB CCHCR1 SGF29 OPLAH RBM12B TMPRSS3 ADSL SKIC2 RBM6
ARHGAP25 AP1M2 AASDHPPT HRC CCDC25 SH3BP5 SMNDC1 ERLIN1 CASP3 AMACR AOX1 ENPP1 CALY FGFR2 JMJD6 BCAT2 ATP6V0E1 MRPL20 CD3G TMCO1 ACVR1 KCNK5 TEX41 CEP76 IGF2R
ASGR1 LINC01565 ADRB3 MYO15B NIPSNAP1 BHLHE40 TCERG1 COPZ1 CERS4 CEP170 GABRB3 ARL3 DMAC2L NPR2 CSPG5 MVB12B COMT PTPRF NUSAP1 ALX3 CROCC FBXO11 COA1 JPT2 PTPRA
ADH5 CDHR1 MTCL1 IFT122 GABRR2 MYO1F DOK4 JADE2 ACTR2 KCNJ9 EPHB1 PYGL IL4R BIN1 CAPZB FAM149B1 CYP2A7P1 GMIP CTRL FDFT1 PGRMC1 ACAA2 BAHCC1 CDC14B OGT
DAXX ATP6V0C HLTF CFLAR DOCK9
